# Olmesartan

Organism: Homo sapiens
Source: Enrichr library LINCS L1000 Chem Pert Consensus Sigs
Set type: genes differentially expressed after treatment with a drug or compound
Resource: https://maayanlab.cloud/sigcom-lincs/#/Download

Up-regulated or higher (244):
ACADL, ACTA1, ACTA2, ACTC1, ADAM10, ADCY2, ADGRL2, AEBP1, AK1, AKAP12, ALCAM, ALDH1A2, ALDH1A3, ANO1, ANXA1, ANXA3, ANXA6, AP1S1, ARMC8, ATAD2, ATP5F1D, ATP8A1, AURKB, BACE2, BAX,
BOP1, BSPRY, CADM1, CALB1, CALCA, CASP2, CBR3, CCDC86, CCNA2, CCNF, CCT7, CD8A, CDC20, CDC5L, CDCA4, CENPE, CHEK1, CHRNA3, CKM, CLDN3, COMP, CRISPLD2, CSGALNACT1, CSRP2, DACT1,
DBF4, DCXR, DDX39A, DHRS3, DICER1, DLGAP5, DNM1L, DPM2, E2F2, EDF1, EEF1D, EI24, EIF2S3, EIF5, EIF5A, ELN, ENO1, ERG, EXOSC4, FA2H, FABP5, FAM120A, FANCL, FAR2, FARSA,
FDPS, FOXN3, FZD10, G0S2, G3BP1, GADD45GIP1, GAL, GATAD2A, GCH1, GLB1L2, GLO1, GLS, GNLY, GPD1L, GPI, GRPEL1, GRWD1, GSE1, GSTT1, GTPBP4, HERC5, HLA-DQA1, HNRNPA0, HNRNPM, HNRNPR,
HOMER2, HOXC6, HSPH1, ID4, IER2, IFI30, IFI6, IFITM1, IFITM2, IFITM3, IFRD2, IL13RA2, IL1A, IL33R, INHBA, INTS13, ISG15, ISL1, ISOC1, ITGA6, JADE2, JPT1, KDM1A, KMT2A, LAMP5,
LIPG, LMNB1, LMNB2, LPIN1, LRRN3, LSM14A, LSM7, LUC7L3, MAP3K5, MCM3, MFAP2, MLPH, MMP3, MRPL15, MRPL23, MRPS12, MRPS7, MSANTD2, MSN, MX1, MYH11, MYO1B, NEBL, NEFM, NFATC3,
NME1, NMI, NR2F6, NRIP3, NSF, NUP85, NUTF2, OGN, OGT, PBX3, PCBP1, PCDH9, PFDN6, PFKP, PIP, PKIA, PLBD1, POLR2I, POU5F1B, PPP1R14B, PRKCZ, PRKDC, PRP4K, PRPH, PSMC3,
PSMD8, PTCH1, PTGES, PTPRD, PUM2, RAB4A, RAB5C, RAB8A, RCN1, RESF1, REXO2, RFC2, RGS4, RHOBTB3, RPIA, RRAGD, RYR1, S100A12, SCUBE2, SERPINB2, SFRP1, SFRP4, SH3BGRL3, SIRT3, SLC25A13,
SLC47A1, SLCO4A1, SLIRP, SMC6, SMU1, SNRNP40, SOBP, SORL1, SPOCK1, SRC, SRD5A1, SRPRA, SRPX2, SRSF1, STT3A, TAGLN, TAGLN2, TARDBP, TBCB, TCTA, TECR, TENM3, TFF1, TMSB15A, TTC39A,
TUBB2B, TUBB3, TUBB4B, TYROBP, UBE2C, UBE2M, USP7, VAT1, VLDLR, VPS28, WDR74, YBX3, ZNF146, ZNF22, ZNF302, ZNF423, ZNF428, ZNF586, ZNF589

Down-regulated or lower (247):
TNS3 G6PD HNMT LPAR1 TST COMT PLEKHB1 GPX2 FN1 RBKS RPS4Y1 FGF9 CAVIN2 CXCL13 CNDP2 TCIM ZBTB16 GRB10 MSLN PLCB1 DNAJC6 CXADR ADAMDEC1 FOXF2 OLFM4
SGCE CAMK2N1 ARMCX6 TSC22D1 HAMP TCEAL9 CA12 TMT1A EPCAM NR4A3 MT1X ETHE1 SPINK1 SMARCD3 ATP2B1 OBSL1 PER1 ADAM28 C1RL FBXO11 STAB1 C3 CLDN10 TMEM176B IGFBP2
FAM114A1 SLC6A8 CHRD SPATA2L ANKMY2 ALDH3A1 LGALS2 SPINK2 IGFBP1 FGG PLPPR4 PIPOX SMPDL3A JAG1 PIR SLC24A3 DNAJA3 RIN2 VSIG4 COG7 SEC23A APOB IL6ST HACD1 SOCS3
EPHX1 F13A1 PDK4 CFTR TBC1D8 CPB1 BAMBI CA2 ELL2 NNMT SERPINE2 HPGD AKAP7 HIC2 DMD DEPP1 PPP1R15A MT1HL1 FGB TFRC FCGBP COL4A6 LIMCH1 SLC38A6 ASS1
HOPX MT2A PCK2 AMIGO2 AKR1C1 CLCA4 ABCG2 PAEP ACSF2 FGA SERPINA1 MT1H AREG MARCKS CRIM1 SLC7A11 IL18 MITF CLU KRT13 MAFF RAB32 RBPMS CD40 TSPAN7
LY75 KIF3B PERP DAB2 L1CAM CCR7 SGK1 ETNK1 CDH1 SH3BGRL ADH1B RUNX3 JUP FABP1 PRAME PLPP1 NAMPT APOA2 NT5E MUC5B ATF3 MAGEA3 AKR1C3 PDGFC TMEM100
MICALL2 CITED2 ABCC3 A2M AHSG ADH5 SLC75A1 BIRC3 PCK1 GRIA2 PDE2A CLEC3B ENTPD1 NQO1 RARRES1 ST6GALNAC5 TIMP3 COL4A5 ADIRF PBLD ABCC4 SCNN1A CRYBG1 SPRED2 TFPI
CYBRD1 TMEM59 SLC3A1 PRSS12 MT1F IFT122 IRS2 DEFB1 CXCL8 TDO2 EMP1 UGDH PPL ARHGAP29 CLCA1 MFAP5 CAV2 DRC9 SULT1A1 BEX3 AKR1C2 PLSCR4 ANPEP GPR183 TGFBR2
ASNS FOSL2 MRTFB SVEP1 AKR1B10 PTX3 TSNAX LMO2 TOX MT1M CALML4 SLCO2B1 SULT1A2 BCHE CES1 FGFR3 MT1E LAMA5 CFB IER5 RGS2 RGS1 GK CDC42 EPS8
MAGEA6 SYNGR2 TNFSF10 CP NPR1 LIMS1 MT1G MXRA5 PBX1 P4HTM FTH1 CETN2 DNAJC12 ZG16 SEMA3F FGFR2 CXCL2 SLC11A2 AHR SELENBP1 GULP1 KLF4
